AC-63-OM41_0.1uM
Homo sapiens, Harmonizome dataset NIBR DRUG-seq U2OS MoA Box Gene Expression Profiles

Dose=0.1uM, Dipeptidyl nitrile inhibitor, 26, Cathepsin L Inhibitors targeting CTSV, CTSL3P (Novartis, 44224136)

Link: https://pubchem.ncbi.nlm.nih.gov/compound/44224136
Set type: drug perturbation
Association: gene-drug perturbation associations by differential expression of gene following drug perturbation
Measurement: gene expression by RNA-seq

Increased expression (3):
GNG5, TRMT112, MYL2
